Organism: Homo sapiens
Source: Harmonizome dataset Carcinogenome Chemical Perturbation Carcinogenicity Signatures
Set type: small molecule perturbation
Association: gene-small molecule perturbation associations by differential expression of gene following small molecule perturbation
Measurement: gene expression by L1000 assay

Increased expression (21):
HMOX1 HBA1 GLRX GNA15 GNAI1 TXNRD1 ABCB6 LAGE3 MLLT11 GCLM ABHD4 SATB1 ZMIZ1 CD163 HERC6 IRAK1 HBB WASHC4 PCDHB16 RPL10L VBP1

Decreased expression (12):
- THAP11 (THAP domain containing 11)
- SLC5A6 (solute carrier family 5 member 6)
- COG2 (component of oligomeric golgi complex 2)
- HMG20B (high mobility group 20B)
- RNF167 (ring finger protein 167)
- TCTA (T cell leukemia translocation altered)
- DNAJA3 (DnaJ heat shock protein family (Hsp40) member A3)
- PCCB (propionyl-CoA carboxylase subunit beta)
- ATF5 (activating transcription factor 5)
- DDIT4 (DNA damage inducible transcript 4)
- FARP1 (FERM, ARH/RhoGEF and pleckstrin domain protein 1)
- HADHB (hydroxyacyl-CoA dehydrogenase trifunctional multienzyme complex subunit beta)

Set: CRCGN015_MCF10A.WT.HP_24H:M17
cadmium chloride 33.43 um perturbation at 24 h in MCF10A.WT.HP (Carcinogenome)
